Canagliflozin (hemihydrate)_SHP-77
Homo sapiens, Harmonizome dataset Tahoe Therapeutics Tahoe 100M Perturbation Atlas

Canagliflozin (hemihydrate) perturbation in SHP-77 cell line (Tahoe Therapeutics)

Set type: drug perturbation
Association: gene-drug perturbation associations by differential expression of gene following drug perturbation
Measurement: gene expression by RNA-seq

Increased expression (100):
- HSP90AA1 (heat shock protein 90 alpha family class A member 1)
- SINHCAF (SIN3-HDAC complex associated factor)
- TOP2A (DNA topoisomerase II alpha)
- FOS (Fos proto-oncogene, AP-1 transcription factor subunit)
- ZNF292 (zinc finger protein 292)
- PLOD2 (procollagen-lysine,2-oxoglutarate 5-dioxygenase 2)
- HSP90AB1 (heat shock protein 90 alpha family class B member 1)
- BHLHE40 (basic helix-loop-helix family member e40)
- SET (SET nuclear proto-oncogene)
- HMGB2 (high mobility group box 2)
- YWHAZ (tyrosine 3-monooxygenase/tryptophan 5-monooxygenase activation protein zeta)
- GAS2L3 (growth arrest specific 2 like 3)
- EGR1 (early growth response 1)
- FTH1 (ferritin heavy chain 1)
- MKI67 (marker of proliferation Ki-67)
- VEGFA (vascular endothelial growth factor A)
- HMGN2 (high mobility group nucleosomal binding domain 2)
- MCL1 (MCL1 apoptosis regulator, BCL2 family member)
- PNN (pinin, desmosome associated protein)
- ENO1 (enolase 1)
- RNASEH2A (ribonuclease H2 subunit A)
- CCNL1 (cyclin L1)
- BCL6 (BCL6 transcription repressor)
- SLC7A5 (solute carrier family 7 member 5)
- RPS7 (ribosomal protein S7)
- ANP32B (acidic nuclear phosphoprotein 32 family member B)
- PNISR (PNN interacting serine and arginine rich protein)
- TPM3 (tropomyosin 3)
- PLEKHA1 (pleckstrin homology domain containing A1)
- HNRNPU (heterogeneous nuclear ribonucleoprotein U)
- MIDEAS (mitotic deacetylase associated SANT domain protein)
- NIPSNAP2 (nipsnap homolog 2)
- NCAM1 (neural cell adhesion molecule 1)
- MSN (moesin)
- MAPKAPK2 (MAPK activated protein kinase 2)
- IRF2BPL (interferon regulatory factor 2 binding protein like)
- NPM1 (nucleophosmin 1)
- NUP58 (nucleoporin 58)
- FKBP9 (FKBP prolyl isomerase 9)
- CKAP2L (cytoskeleton associated protein 2L)
- YWHAQ (tyrosine 3-monooxygenase/tryptophan 5-monooxygenase activation protein theta)
- PRRC2C (proline rich coiled-coil 2C)
- MXI1 (MAX interactor 1, dimerization protein)
- HLTF (helicase like transcription factor)
- ID2 (inhibitor of DNA binding 2)
- NFE2L1 (NFE2 like bZIP transcription factor 1)
- DSTN (destrin, actin depolymerizing factor)
- SRSF5 (serine and arginine rich splicing factor 5)
- DNAJC5 (DnaJ heat shock protein family (Hsp40) member C5)
- RYK (receptor like tyrosine kinase)
- TSPYL2 (TSPY like 2)
- NFKBIZ (NFKB inhibitor zeta)
- RPL7 (ribosomal protein L7)
- SYNE2 (spectrin repeat containing nuclear envelope protein 2)
- ITGAV (integrin subunit alpha V)
- HYOU1 (hypoxia up-regulated 1)
- RNPS1 (RNA binding protein with serine rich domain 1)
- MATR3 (matrin 3)
- YY1AP1 (YY1 associated protein 1)
- ERRFI1 (ERBB receptor feedback inhibitor 1)
- FAM13A (family with sequence similarity 13 member A)
- LRP5 (LDL receptor related protein 5)
- AURKA (aurora kinase A)
- SFPQ (splicing factor proline and glutamine rich)
- SERBP1 (SERPINE1 mRNA binding protein 1)
- CENPF (centromere protein F)
- KIF11 (kinesin family member 11)
- LMNB1 (lamin B1)
- SMC3 (structural maintenance of chromosomes 3)
- PICALM (phosphatidylinositol binding clathrin assembly protein)
- TPX2 (TPX2 microtubule nucleation factor)
- DHX32 (DEAH-box helicase 32 (putative))
- SMC4 (structural maintenance of chromosomes 4)
- ZBTB10 (zinc finger and BTB domain containing 10)
- FOCAD (focadhesin)
- XPO1 (exportin 1)
- RPL3 (ribosomal protein L3)
- KIF23 (kinesin family member 23)
- ATP5F1A (ATP synthase F1 subunit alpha)
- WEE1 (WEE1 G2 checkpoint kinase)
- CSTF1 (cleavage stimulation factor subunit 1)
- PCCA (propionyl-CoA carboxylase subunit alpha)
- MTHFD2 (methylenetetrahydrofolate dehydrogenase (NADP+ dependent) 2, methenyltetrahydrofolate cyclohydrolase)
- VMP1 (vacuole membrane protein 1)
- SREK1 (splicing regulatory glutamic acid and lysine rich protein 1)
- SNX6 (sorting nexin 6)
- RPS12 (ribosomal protein S12)
- KPNA2 (karyopherin subunit alpha 2)
- DHRS7 (dehydrogenase/reductase 7)
- AHR (aryl hydrocarbon receptor)
- AGMO (alkylglycerol monooxygenase)
- CYP51A1 (cytochrome P450 family 51 subfamily A member 1)
- HDAC9 (histone deacetylase 9)
- DGKD (diacylglycerol kinase delta)
- PIAS2 (protein inhibitor of activated STAT 2)
- NR4A3 (nuclear receptor subfamily 4 group A member 3)
- NT5C3A (5'-nucleotidase, cytosolic IIIA)
- CDK19 (cyclin dependent kinase 19)
- RBPJ (recombination signal binding protein for immunoglobulin kappa J region)
- SNAPC3 (small nuclear RNA activating complex polypeptide 3)

Decreased expression (100):
- PDE10A (phosphodiesterase 10A)
- GPC6 (glypican 6)
- GAPDH (glyceraldehyde-3-phosphate dehydrogenase)
- FGF14 (fibroblast growth factor 14)
- HSPA5 (heat shock protein family A (Hsp70) member 5)
- NRG1 (neuregulin 1)
- SGIP1 (SH3GL interacting endocytic adaptor 1)
- PCSK1 (proprotein convertase subtilisin/kexin type 1)
- SMYD3 (SET and MYND domain containing 3)
- MYCBP2 (MYC binding protein 2)
- NALF1 (NALCN channel auxiliary factor 1)
- RIMS2 (regulating synaptic membrane exocytosis 2)
- LOC112694756 (uncharaterized LOC112694756)
- PDE4D (phosphodiesterase 4D)
- NCKAP5 (NCK associated protein 5)
- FNDC3A (fibronectin type III domain containing 3A)
- PTMA (prothymosin alpha)
- ACTG1 (actin gamma 1)
- GRIK1 (glutamate ionotropic receptor kainate type subunit 1)
- RIT2 (Ras like without CAAX 2)
- TENT5A (terminal nucleotidyltransferase 5A)
- SNAP25 (synaptosome associated protein 25)
- VGF (VGF nerve growth factor inducible)
- STXBP5 (syntaxin binding protein 5)
- PDE4B (phosphodiesterase 4B)
- CNKSR3 (CNKSR family member 3)
- INHBA (inhibin subunit beta A)
- CACNA2D1 (calcium voltage-gated channel auxiliary subunit alpha2delta 1)
- PRKDC (protein kinase, DNA-activated, catalytic subunit)
- AOPEP (aminopeptidase O (putative))
- ASH1L (ASH1 like histone lysine methyltransferase)
- NR3C1 (nuclear receptor subfamily 3 group C member 1)
- SLC7A2 (solute carrier family 7 member 2)
- IGF1R (insulin like growth factor 1 receptor)
- NOVA1 (NOVA alternative splicing regulator 1)
- KCNB2 (potassium voltage-gated channel subfamily B member 2)
- SMOC1 (SPARC related modular calcium binding 1)
- HNRNPA2B1 (heterogeneous nuclear ribonucleoprotein A2/B1)
- GDAP1 (ganglioside induced differentiation associated protein 1)
- PGK1 (phosphoglycerate kinase 1)
- PTCHD4 (patched domain containing 4)
- HSP90B1 (heat shock protein 90 beta family member 1)
- GNL3L (G protein nucleolar 3 like)
- NCOR1 (nuclear receptor corepressor 1)
- NIPBL (NIPBL cohesin loading factor)
- NBEA (neurobeachin)
- ST18 (ST18 C2H2C-type zinc finger transcription factor)
- CANX (calnexin)
- GMDS (GDP-mannose 4,6-dehydratase)
- SCG2 (secretogranin II)
- COL22A1 (collagen type XXII alpha 1 chain)
- CACNA1D (calcium voltage-gated channel subunit alpha1 D)
- TXNRD1 (thioredoxin reductase 1)
- SIK2 (salt inducible kinase 2)
- RPH3AL (rabphilin 3A like (without C2 domains))
- H1-0 (H1.0 linker histone)
- RPL4 (ribosomal protein L4)
- GPC5 (glypican 5)
- CALCA (calcitonin related polypeptide alpha)
- ADARB2 (adenosine deaminase RNA specific B2 (inactive))
- SYT1 (synaptotagmin 1)
- NAV2 (neuron navigator 2)
- TRIO (trio Rho guanine nucleotide exchange factor)
- MAP7 (microtubule associated protein 7)
- NKAIN2 (sodium/potassium transporting ATPase interacting 2)
- ARHGAP26 (Rho GTPase activating protein 26)
- TMSB4X (thymosin beta 4 X-linked)
- ANKRD10 (ankyrin repeat domain 10)
- WSB1 (WD repeat and SOCS box containing 1)
- EIF4A1 (eukaryotic translation initiation factor 4A1)
- ASIC2 (acid sensing ion channel subunit 2)
- ATP5F1B (ATP synthase F1 subunit beta)
- ARB2A (ARB2 cotranscriptional regulator A)
- EFNA5 (ephrin A5)
- DDX17 (DEAD-box helicase 17)
- RPL38 (ribosomal protein L38)
- TENM1 (teneurin transmembrane protein 1)
- AUTS2 (activator of transcription and developmental regulator AUTS2)
- ADGRL2 (adhesion G protein-coupled receptor L2)
- HUWE1 (HECT, UBA and WWE domain containing E3 ubiquitin protein ligase 1)
- TANC2 (tetratricopeptide repeat, ankyrin repeat and coiled-coil containing 2)
- PCSK2 (proprotein convertase subtilisin/kexin type 2)
- PTPRN2 (protein tyrosine phosphatase receptor type N2)
- DIP2C (DIP2 acetate--CoA ligase C (putative))
- RERE (arginine-glutamic acid dipeptide repeats)
- PACS1 (phosphofurin acidic cluster sorting protein 1)
- RPS21 (ribosomal protein S21)
- PELI2 (pellino E3 ubiquitin protein ligase family member 2)
- TOX (thymocyte selection associated high mobility group box)
- GNG4 (G protein subunit gamma 4)
- AP1S3 (adaptor related protein complex 1 subunit sigma 3)
- FUS (FUS DNA/RNA binding protein)
- EXT1 (exostosin glycosyltransferase 1)
- CORO1C (coronin 1C)
- JAZF1 (JAZF zinc finger 1)
- RPL8 (ribosomal protein L8)
- TUBB (tubulin beta class I)
- PITPNC1 (phosphatidylinositol transfer protein cytoplasmic 1)
- FTL (ferritin light chain)
- VTI1A (vesicle transport through interaction with t-SNAREs 1A)
